Set: Simotinib_NCI-H1792
Species: Homo sapiens
Database: Harmonizome dataset Tahoe Therapeutics Tahoe 100M Perturbation Atlas
Description: Simotinib perturbation in NCI-H1792 cell line (Tahoe Therapeutics)
Set type: drug perturbation
Association: gene-drug perturbation associations by differential expression of gene following drug perturbation
Measurement: gene expression by RNA-seq

Increased expression (100):
NAMPT, HSP90B1, PDE4D, FNDC3B, FAM13A, GPC6, GPRC5A, PRELID2, TRIO, SMAD3, RAD51B, ZNF292, HIF1A, PARP8, UBR5, HSPA5, PCBP2, CXCL8, GBE1, ABCA1, RBMS3, EFNA5, SOD2, ELL2, PLOD2,
SDK1, RUNX2, LDHA, RUNX1, SERPINE1, PDIA3, PDK3, DLG1, HELZ, ERO1A, KCTD16, PIAS2, MAML2, LIMCH1, ITGA2, PTPRR, NAV2, FLNB, MYOF, CDH2, EDIL3, ADD3, IMMP2L, P4HA1, KDM3A,
ATP13A3, ANXA1, TAS2R14, NGLY1, USP34, LMAN1, SLC6A6, ATXN1, RARB, GNGT1, DST, ASPH, RBM39, DPYSL3, GPAT3, KDM2A, KTN1, YEATS2, KCNMA1, DYNC1H1, MEF2A, ZNF638, TANC2, TFPI, RICTOR,
HSPD1, ITGB1, FBXL13, PFKP, ZNRF1, ESYT2, MBNL2, NRG4, PKM, B2M, NIPBL, LRMDA, OGA, LRRC49, SKAP2, SBF2, MYCBP2, TXNRD1, ARRDC3, ANKRD36, UBA6, RPL4, CANX, RBFOX2, MLLT3

Decreased expression (100):
GLCCI1, TMSB10, CD55, NTN4, STC1, LOX, RABGEF1, PITPNC1, SIPA1L1, HMGA2, AADAC, PTPN12, EGR1, GNB1, VRK2, MT2A, VIM, TIMP1, NRG1, ARIH1, SEMA3A, CLMP, AKAP13, ABL2, TFPI2,
VMP1, RAP1B, PTMA, VEGFA, IGFBP3, GLIS3, PALM2AKAP2, TPT1, HERC4, FTL, DNER, SEPTIN9, FBXO11, ARHGAP5, ATP2B4, OSMR, RSU1, S100A10, ERN1, NLK, NUMB, CYP1B1, PYGL, RPL35A, RSRP1,
SCD, P4HB, ZSWIM6, IQGAP1, RASSF8, HPCAL1, MTSS1, RAB1A, PSEN1, PLCB1, BLZF1, CLIC4, PRRX1, MYC, SMAD2, BRD4, PCNX4, IL1B, WLS, POTEF, ARID3B, RFFL, ITPR1, DUSP16, LOC102724023,
CEMIP, RAB7A, FAM177A1, S100A6, HNRNPC, IL1R1, RPS23, PID1, FRMD4A, ATF7, ATF4, RPL36, RAB5A, MSRB3, CAMK1D, AVIL, RPS11, CDH13, DCLK2, SNX9, GPATCH2L, ARFGAP3, NABP1, STRN3, ZBTB38
